Organism: Homo sapiens
Source: Harmonizome dataset NIBR DRUG-seq U2OS MoA Box Gene Expression Profiles
Set type: drug perturbation
Association: gene-drug perturbation associations by differential expression of gene following drug perturbation
Measurement: gene expression by RNA-seq

Increased expression (22):
LGALS3BP, KRT17, HSPB1, MFAP2, CLU, EDN2, MAGED1, ID3, RPLP2, CALR, PTOV1, NOC4L, CDKN1C, CPA4, ANXA2, MDK, KRT81, PDXK, SSC4D, TNNI3, CTSL, FOLR2

Decreased expression (17):
- COTL1 (coactosin like F-actin binding protein 1)
- MYEOV (myeloma overexpressed)
- TGM2 (transglutaminase 2)
- ITGB5 (integrin subunit beta 5)
- IL18 (interleukin 18)
- ETV5 (ETS variant transcription factor 5)
- MT2A (metallothionein 2A)
- RPS19BP1 (ribosomal protein S19 binding protein 1)
- HRNR (hornerin)
- NDUFV2 (NADH:ubiquinone oxidoreductase core subunit V2)
- FOSL1 (FOS like 1, AP-1 transcription factor subunit)
- NDUFAF8 (NADH:ubiquinone oxidoreductase complex assembly factor 8)
- EFTUD2 (elongation factor Tu GTP binding domain containing 2)
- UCK1 (uridine-cytidine kinase 1)
- PRAG1 (PEAK1 related, kinase-activating pseudokinase 1)
- ABCC3 (ATP binding cassette subfamily C member 3)
- EVA1A (eva-1 homolog A, regulator of programmed cell death)

Set: BD-81-LB65_0.1uM
Dose=0.1uM, Azd-4547, FGFR1 gene inhibitor targeting FGFR1 (Novartis, 51039095)
Link: https://pubchem.ncbi.nlm.nih.gov/compound/51039095
